Organism: Homo sapiens
Source: Harmonizome dataset CMAP Signatures of Differentially Expressed Genes for Small Molecules
Set type: small molecule perturbation
Association: gene-small molecule associations by differential expression of gene following small molecule perturbation
Measurement: gene expression by microarray

Increased expression (99):
- ACVR2A (activin A receptor type 2A)
- AJAP1 (adherens junctions associated protein 1)
- ALKBH4 (alkB homolog 4, lysine demethylase)
- APBB2 (amyloid beta precursor protein binding family B member 2)
- APOH (apolipoprotein H)
- ATG10 (autophagy related 10)
- ATPAF2 (ATP synthase mitochondrial F1 complex assembly factor 2)
- BLTP1 (bridge-like lipid transfer protein family member 1)
- BTN3A1 (butyrophilin subfamily 3 member A1)
- CALML3 (calmodulin like 3)
- CAMK4 (calcium/calmodulin dependent protein kinase IV)
- CAPN9 (calpain 9)
- CASZ1 (castor zinc finger 1)
- CCDC57 (coiled-coil domain containing 57)
- CD200 (CD200 molecule)
- CD84 (CD84 molecule)
- CDH8 (cadherin 8)
- CFB (complement factor B)
- COL6A1 (collagen type VI alpha 1 chain)
- CRMP1 (collapsin response mediator protein 1)
- DDO (D-aspartate oxidase)
- DDR1 (discoidin domain receptor tyrosine kinase 1)
- DDR1-DT (DDR1 divergent transcript)
- DMWD (DM1 locus, WD repeat containing)
- DSPP (dentin sialophosphoprotein)
- FBXO2 (F-box protein 2)
- GK2 (glycerol kinase 2)
- GPRC5D (G protein-coupled receptor class C group 5 member D)
- GRPR (gastrin releasing peptide receptor)
- GSN (gelsolin)
- HLA-DMB (major histocompatibility complex, class II, DM beta)
- IFI6 (interferon alpha inducible protein 6)
- IGFBP2 (insulin like growth factor binding protein 2)
- IL12RB1 (interleukin 12 receptor subunit beta 1)
- IL17RC (interleukin 17 receptor C)
- ITIH2 (inter-alpha-trypsin inhibitor heavy chain 2)
- KCNJ2 (potassium inwardly rectifying channel subfamily J member 2)
- KCNS1 (potassium voltage-gated channel modifier subfamily S member 1)
- KDM8 (lysine demethylase 8 (putative))
- KHDRBS1 (KH RNA binding domain containing, signal transduction associated 1)
- LHPP (phospholysine phosphohistidine inorganic pyrophosphate phosphatase)
- LRRC37BP1 (leucine rich repeat containing 37B pseudogene 1)
- LY9 (lymphocyte antigen 9)
- MAP4 (microtubule associated protein 4)
- MAP7 (microtubule associated protein 7)
- MARCKS (myristoylated alanine rich protein kinase C substrate)
- MLF1 (myeloid leukemia factor 1)
- MMP19 (matrix metallopeptidase 19)
- MXD3 (MAX dimerization protein 3)
- MYL11 (myosin light chain 11)
- NR2F1 (nuclear receptor subfamily 2 group F member 1)
- NR4A1 (nuclear receptor subfamily 4 group A member 1)
- NTRK2 (neurotrophic receptor tyrosine kinase 2)
- PAWR (pro-apoptotic WT1 regulator)
- PAX7 (paired box 7)
- PDE6H (phosphodiesterase 6H)
- PDK2 (pyruvate dehydrogenase kinase 2)
- PHC1 (polyhomeotic homolog 1)
- PICALM (phosphatidylinositol binding clathrin assembly protein)
- PKNOX2 (PBX/knotted 1 homeobox 2)
- PLA2G3 (phospholipase A2 group III)
- POLR2L (RNA polymerase II, I and III subunit L)
- PPARD (peroxisome proliferator activated receptor delta)
- PRODH2 (proline dehydrogenase 2)
- PURG (purine rich element binding protein G)
- PVR (PVR cell adhesion molecule)
- RBFOX1 (RNA binding fox-1 homolog 1)
- RBMS3 (RNA binding motif single stranded interacting protein 3)
- RFX2 (regulatory factor X2)
- RGS14 (regulator of G protein signaling 14)
- RHO (rhodopsin)
- ROCK2 (Rho associated coiled-coil containing protein kinase 2)
- RTEL1 (regulator of telomere elongation helicase 1)
- S100A11 (S100 calcium binding protein A11)
- SCN10A (sodium voltage-gated channel alpha subunit 10)
- SEMA4G (semaphorin 4G)
- SIPA1L3 (signal induced proliferation associated 1 like 3)
- SKP2 (S-phase kinase associated protein 2)
- SLC35G2 (solute carrier family 35 member G2)
- SMAD6 (SMAD family member 6)
- SSX3 (SSX family member 3)
- STAB2 (stabilin 2)
- STUM (stum, mechanosensory transduction mediator homolog)
- SV2B (synaptic vesicle glycoprotein 2B)
- SYN3 (synapsin III)
- SYNM (synemin)
- TNFRSF13B (TNF receptor superfamily member 13B)
- TSKU (tsukushi, small leucine rich proteoglycan)
- TSPAN2 (tetraspanin 2)
- UBR4 (ubiquitin protein ligase E3 component n-recognin 4)
- VPS13B (vacuolar protein sorting 13 homolog B)
- VSNL1 (visinin like 1)
- WTAP (WT1 associated protein)
- XDH (xanthine dehydrogenase)
- ZBTB7A (zinc finger and BTB domain containing 7A)
- ZNF205 (zinc finger protein 205)
- ZNF335 (zinc finger protein 335)
- ZNF862 (zinc finger protein 862)
- ZSWIM1 (zinc finger SWIM-type containing 1)

Decreased expression (100):
- TFF2 (trefoil factor 2)
- GSTA3 (glutathione S-transferase alpha 3)
- CCDC186 (coiled-coil domain containing 186)
- CYP27B1 (cytochrome P450 family 27 subfamily B member 1)
- DNAJA4 (DnaJ heat shock protein family (Hsp40) member A4)
- AKTIP (AKT interacting protein)
- ZNF137P (zinc finger protein 137, pseudogene)
- PNOC (prepronociceptin)
- LPAR6 (lysophosphatidic acid receptor 6)
- LIME1 (Lck interacting transmembrane adaptor 1)
- ARID3B (AT-rich interaction domain 3B)
- LOC157562
- IMPDH1 (inosine monophosphate dehydrogenase 1)
- FJX1 (four-jointed box kinase 1)
- CES3 (carboxylesterase 3)
- NOL10 (nucleolar protein 10)
- HLA-DMA (major histocompatibility complex, class II, DM alpha)
- MAGEH1 (MAGE family member H1)
- LYPLA2P1 (LYPLA2 pseudogene 1)
- ATAT1 (alpha tubulin acetyltransferase 1)
- BRAF (B-Raf proto-oncogene, serine/threonine kinase)
- CNNM1 (cyclin and CBS domain divalent metal cation transport mediator 1)
- ASGR2 (asialoglycoprotein receptor 2)
- PTGES2 (prostaglandin E synthase 2)
- FOXC1 (forkhead box C1)
- ACAD10 (acyl-CoA dehydrogenase family member 10)
- MPZ (myelin protein zero)
- POLL (DNA polymerase lambda)
- PPT2 (palmitoyl-protein thioesterase 2)
- TEC (tec protein tyrosine kinase)
- RTL10 (retrotransposon Gag like 10)
- FAAP100 (FA core complex associated protein 100)
- CNTN1 (contactin 1)
- CHMP7 (charged multivesicular body protein 7)
- LZTS3 (leucine zipper tumor suppressor family member 3)
- STEEP1 (STING1 ER exit protein 1)
- GLI3 (GLI family zinc finger 3)
- ZNF324 (zinc finger protein 324)
- PLD2 (phospholipase D2)
- LRP5 (LDL receptor related protein 5)
- SLN (sarcolipin)
- SCGB2A2 (secretoglobin family 2A member 2)
- RNF126P1 (ring finger protein 126 pseudogene 1)
- DOK5 (docking protein 5)
- HAAO (3-hydroxyanthranilate 3,4-dioxygenase)
- BTF3P12 (basic transcription factor 3 pseudogene 12)
- SNAI1 (snail family transcriptional repressor 1)
- XAB2 (XPA binding protein 2)
- SLC12A8 (solute carrier family 12 member 8)
- MYOZ3 (myozenin 3)
- GSTT1 (glutathione S-transferase theta 1)
- A2M (alpha-2-macroglobulin)
- FRMD1 (FERM domain containing 1)
- TUBA3C (tubulin alpha 3c)
- GSDMD (gasdermin D)
- DVL1 (dishevelled segment polarity protein 1)
- CDKL3 (cyclin dependent kinase like 3)
- H1-6 (H1.6 linker histone, cluster member)
- ACSBG2 (acyl-CoA synthetase bubblegum family member 2)
- LTBP3 (latent transforming growth factor beta binding protein 3)
- INCENP (inner centromere protein)
- GDAP1 (ganglioside induced differentiation associated protein 1)
- TUT1 (terminal uridylyl transferase 1, U6 snRNA-specific)
- CTAGE9 (CTAGE family member 9)
- GPX2 (glutathione peroxidase 2)
- NOD2 (nucleotide binding oligomerization domain containing 2)
- MAP3K7CL (MAP3K7 C-terminal like)
- RHOB (ras homolog family member B)
- DEAF1 (DEAF1 transcription factor)
- NFKBIL1 (NFKB inhibitor like 1)
- PMP22 (peripheral myelin protein 22)
- MX1 (MX dynamin like GTPase 1)
- RCL1 (RNA terminal phosphate cyclase like 1)
- HCAR3 (hydroxycarboxylic acid receptor 3)
- ADAM23 (ADAM metallopeptidase domain 23)
- OR12D2 (olfactory receptor family 12 subfamily D member 2)
- FKBP5 (FKBP prolyl isomerase 5)
- BTBD18 (BTB domain containing 18)
- APOL6 (apolipoprotein L6)
- CCNT1 (cyclin T1)
- GRIP2 (glutamate receptor interacting protein 2)
- ERN2 (endoplasmic reticulum to nucleus signaling 2)
- RHOBTB2 (Rho related BTB domain containing 2)
- PIK3R2 (phosphoinositide-3-kinase regulatory subunit 2)
- POMGNT1 (protein O-linked mannose N-acetylglucosaminyltransferase 1 (beta 1,2-))
- TIPARP (TCDD inducible poly(ADP-ribose) polymerase)
- FBP1 (fructose-bisphosphatase 1)
- ZNF749 (zinc finger protein 749)
- STX1A (syntaxin 1A)
- WDR62 (WD repeat domain 62)
- SOCS7 (suppressor of cytokine signaling 7)
- FAM168B (family with sequence similarity 168 member B)
- FHIP2B (FHF complex subunit HOOK interacting protein 2B)
- SLC67A1-AS (SLC67A1 antisense RNA)
- CIDEC (cell death inducing DFFA like effector c)
- FOSB (FosB proto-oncogene, AP-1 transcription factor subunit)
- SH3BGR (SH3 domain binding glutamate rich protein)
- IGLL3P (immunoglobulin lambda like polypeptide 3, pseudogene)
- RTL8A (retrotransposon Gag like 8A)
- SLC12A7 (solute carrier family 12 member 7)

Gene list: canadine-2163
